Gene list: doxorubicin homo sapiens gpl570 gse11940 chdir
Species: Homo sapiens
Database: Enrichr library Drug Perturbations from GEO 2014
Study: GSE11940
Set type: genes differentially expressed after treatment with a drug or compound
Resource: http://www.ncbi.nlm.nih.gov/geo/

Up-regulated or higher (235):
PRDX1, TUBA1C, EIF1, JUND, UGT2B28, PEBP1, FTL, RPSA, HTATIP2, HNRNPA1P27, RPL23A, VNN1, PIPOX, GPX2, RPS17, ATP5MC3, UBC, FDFT1, RPL29, HCG_39912, CRA, THRSP, CYP3A4, APOC2, RPS23,
AHSG, ANG, LGALS4, RPL22, RPS11, TST, COX7C, RPS16, RPS3, RPS14, SRSF11, CD24, CYB5A, RPL6, YWHAG, APOA1, HIGD1A, TUBB2A, RPS2, COX7A2, DESI2, RPP38, RPS3A, KNG1, ADH1B,
RPL10A, RPS13, ATP5F1A, HPGD, PPP1CB, UQCRQ, MT-ND2, C3, ATP5F1B, RPS9, ORM1, HRG, CAT, RPL37, TF, ALB, F9, APOC1, RPS27L, RPL32, FGL1, TTR, RPL8, TAX1BP3, FABP1,
PTP4A1, SH3KBP1, APOA2, RPS7, LOC729998, B2M, RPS10, CES1, ACADM, ECHS1, GSTA1, AKR1C1, GAPDH, HPD, PACSIN2, TDO2, RPL37A, RPS15A, GLUD1, ALDH1A1, RPL18, RPL9, H3-3B, HSD17B6, CLDN1,
RPS24, RPS29, FTH1P5, RPL38, CYP2A7, CYP2C18, UBD, CNN3, RPL27A, TM4SF4, EEF1A1, ATP5F1C, AKR1C4, RPL13, RIDA, GHR, CYP2A6, SERPIND1, NACA, CYP2C9, AKR1C3, COXFA4, ID1, EEF1D, LOC402057,
MGST1, EEF1B2, RPL13AP5, RPS6, TMA7, GATM, RPL7A, SCP2, FAM162A, ALDOB, ATP5MK, MORF4L2, RPL21P16, RPL41, STOM, FTH1, SPTSSA, SEPHS2, RPS7P11, RPL13A, RPL10, RPL12, H2BC12, MRLC2, RPS4Y1,
GHITM, MDH1, TYMS, OSTM1, RPLP0, RPL7, AKR1C2, CDC42, RPL39, HSPB1, RPL28, RPS5, GPX1, IRF2BP2, GSN, AKR1B10, HSPA8, DYNLL1, RPL17, UBB, SERPINC1, SERPINA3, ACTG1, HUWE1, HLA-C,
ITM2B, RPL31, ALDH3A2, RACK1, HSP90AA1, ABHD14A, HNRNPA3, SULT2A1, COX7CP1, UGT1A3, RPS19, ACAA2, RPLP0-LIKE, HMGCS2, RPL3, TPT1, H2-M10.5, COX7B, RPS20, HP, RPS27, RPL15, TRIM22, HP1BP3, COX6A1,
DIPK1A, APOH, ZFAND5, GDF15, AFM, ADH5, PHYH, TMT1A, RHOC, MYO1B, MT-CO2, NPM1, EPHX1, UGT2B4, DCAF6, MT-ATP6, COX4I1, APOC3, ADH1A, ATP5PF, PTGR1, ACTB, CALM2, RPS12, ALDH2,
UGT2B15, PGRMC1, EEF1G, PPIA, CRYZ, ITIH2, MYL6, UGDH, AK3, HINT1

Down-regulated or lower (134):
A1BG, ABCC3, ACADVL, ACSL1, ACSL5, ANGPTL8, AOX1, APCS, APOB, ASGR2, ASL, ASS1, ATF5, ATP6V0E1, AZGP1, BAAT, BHMT, BTG1, C2, C4A, C4B, C4BPA, C8G, C9, CCDC73,
CCL20, CD81, CFB, CFHR1, CP, CPM, CRP, CTSB, CYP2B6, CYP2D6, EBP, EGFR, EIF5, ERGIC1, F12, F2, FADS1, FANCI, FGA, FGB, FGG, FKBP11, FN1, GBE1, GBP1,
GCH1, GPX3, HAL, HPR, HSD11B1, HSP90AA1, IFITM2, IFITM3, IGFBP2, INSIG1, ITGB1, ITIH3, KAT7, KIAA1755, KLF6, LBP, LDHA, LONP2, LRG1, LSS, MIF, MST1, MST1L, MT1E, MT1H,
MT1HL1, MT1X, NAMPT, NAV2, NDRG1, NEAT1, NNMT, NOMO3, NPIPA1, OAF, ODC1, P4HB, PABPC1, PCK1, PCSK6, PDIA3, PDIA6, PIGR, PLOD2, PNPLA3, PPIB, QNG1, RARRES2, RBM44, RNF19B,
RPN2, S100A6, SAA2, SCARB1, SCD, SDC1, SDC4, SDS, SELENOP, SERPINA1, SERPINE1, SERPING1, SLC12A7, SLC20A1, SLC27A2, SLC39A14, SLC7A2, SLPI, SOD2, SPINK1, SPP1, SPPL2A, SSR1, ST6GAL1, TFR2,
TMEM123, TMEM176A, TMEM45A, TMT1B, TPM1, TSKU, VEGFA, XIST, ZNF721
